# BA-26-GI09_1uM

Organism: Homo sapiens
Source: Harmonizome dataset NIBR DRUG-seq U2OS MoA Box Gene Expression Profiles
Set type: drug perturbation
Association: gene-drug perturbation associations by differential expression of gene following drug perturbation
Measurement: gene expression by RNA-seq

Dose=1uM, Asarone, HMG-CoA Reductase Inhibitors;Acetylcholinesterase Inhibitors targeting ACHE, HMGCR (Novartis, 636822)

Increased expression (43):
- MT2A (metallothionein 2A)
- MT1E (metallothionein 1E)
- TUBB4B (tubulin beta 4B class IVb)
- DHRS2 (dehydrogenase/reductase 2)
- RPS14 (ribosomal protein S14)
- TIMP1 (TIMP metallopeptidase inhibitor 1)
- DCXR (dicarbonyl and L-xylulose reductase)
- POLR2L (RNA polymerase II, I and III subunit L)
- CLPTM1L (CLPTM1 like)
- RPL36 (ribosomal protein L36)
- RPLP2 (ribosomal protein lateral stalk subunit P2)
- RPL28 (ribosomal protein L28)
- RPL12 (ribosomal protein L12)
- ELOB (elongin B)
- COX6A1 (cytochrome c oxidase subunit 6A1)
- LAGE3 (L antigen family member 3)
- MT1X (metallothionein 1X)
- RPLP1 (ribosomal protein lateral stalk subunit P1)
- ANXA2 (annexin A2)
- RPS18 (ribosomal protein S18)
- RNASEH2C (ribonuclease H2 subunit C)
- RPS10 (ribosomal protein S10)
- IL18 (interleukin 18)
- NDUFB2 (NADH:ubiquinone oxidoreductase subunit B2)
- BOLA2B (bolA family member 2B)
- S100A10 (S100 calcium binding protein A10)
- LGALS1 (galectin 1)
- TUBA1A (tubulin alpha 1a)
- GSTP1 (glutathione S-transferase pi 1)
- NBEAL1 (neurobeachin like 1)
- NDUFC2 (NADH:ubiquinone oxidoreductase subunit C2)
- FAM162A (family with sequence similarity 162 member A)
- TMEM256 (transmembrane protein 256)
- PRDX1 (peroxiredoxin 1)
- RPL35 (ribosomal protein L35)
- FTL (ferritin light chain)
- UXT (ubiquitously expressed prefoldin like chaperone)
- UBB (ubiquitin B)
- NAA38 (N-alpha-acetyltransferase 38, NatC auxiliary subunit)
- ATP5F1E (ATP synthase F1 subunit epsilon)
- GPX4 (glutathione peroxidase 4)
- DAD1 (defender against cell death 1)
- UBL5 (ubiquitin like 5)

Decreased expression (46):
- KCNN4 (potassium calcium-activated channel subfamily N member 4)
- PDLIM1 (PDZ and LIM domain 1)
- TRIP6 (thyroid hormone receptor interactor 6)
- SERPINH1 (serpin family H member 1)
- TSPO (translocator protein)
- CAV1 (caveolin 1)
- CRYAB (crystallin alpha B)
- KRT75 (keratin 75)
- SLC7A8 (solute carrier family 7 member 8)
- SMIM29 (small integral membrane protein 29)
- SYTL3 (synaptotagmin like 3)
- CCL26 (C-C motif chemokine ligand 26)
- MAB21L4 (mab-21 like 4)
- COL1A1 (collagen type I alpha 1 chain)
- NUPR1 (nuclear protein 1, transcriptional regulator)
- DMKN (dermokine)
- UNC13D (unc-13 homolog D)
- LTBR (lymphotoxin beta receptor)
- INHBA (inhibin subunit beta A)
- RCC1L (RCC1 like)
- AP1M2 (adaptor related protein complex 1 subunit mu 2)
- SPTB (spectrin beta, erythrocytic)
- TGM2 (transglutaminase 2)
- MYL2 (myosin light chain 2)
- ARHGEF10L (Rho guanine nucleotide exchange factor 10 like)
- PLK2 (polo like kinase 2)
- ZNF574 (zinc finger protein 574)
- EDN2 (endothelin 2)
- CLPP (caseinolytic mitochondrial matrix peptidase proteolytic subunit)
- COL8A1 (collagen type VIII alpha 1 chain)
- PARP3 (poly(ADP-ribose) polymerase family member 3)
- SACK1H (scaffolding CK1 anchoring protein H)
- PLPP2 (phospholipid phosphatase 2)
- TUBB (tubulin beta class I)
- PCIF1 (phosphorylated CTD interacting factor 1)
- CALB2 (calbindin 2)
- POMZP3 (POM121 and ZP3 fusion)
- MINDY4 (MINDY lysine 48 deubiquitinase 4)
- CUEDC2 (CUE domain containing 2)
- TRIM16 (tripartite motif containing 16)
- TIMP2 (TIMP metallopeptidase inhibitor 2)
- FZD2 (frizzled class receptor 2)
- BABAM2 (BRISC and BRCA1 A complex member 2)
- KLK6 (kallikrein related peptidase 6)
- ID1 (inhibitor of DNA binding 1)
- FKBP9 (FKBP prolyl isomerase 9)

Link: https://pubchem.ncbi.nlm.nih.gov/compound/636822
